EY_1_003
Homo sapiens, Harmonizome dataset LINCS L1000 CMAP Chemical Perturbation Consensus Signatures

Set type: small molecule perturbation
Association: gene-small molecule associations by differential expression of gene following small molecule perturbation
Measurement: gene expression by L1000 assay

Increased expression (4):
- STAP2 (signal transducing adaptor family member 2)
- MAP7 (microtubule associated protein 7)
- CEP43 (centrosomal protein 43)
- TUBB6 (tubulin beta 6 class V)

Decreased expression (2):
CHEK1 CCDC92
